Gene list: ENTREP3
Organism: Homo sapiens
Source: Harmonizome dataset CM4AI KOLF21J CRISPRi Gene Perturbation Atlas
Set type: gene perturbation
Association: gene-gene perturbation associations by differential expression of gene A following perturbation of gene B
Measurement: gene expression by RNA-seq
endosomal transmembrane epsin interactor 3 (NCBI Entrez Gene Database, 10712)

Increased expression (236):
CPED1, ENTHD1, CYP2E1, TMEM176B, FABP1, MAGEA4, MAGEA2, RAX, PCDHB4, HES5, TCF7L1, ADGRE3, SCG2, MAP3K7CL, FPR3, ZNF98, NUCLEOLIN, CETN3, LOX, GJA4, GPR75, HLF, HRH1, NECAB2, OR10A2,
KCNJ5, FAM90A1, HLA-DRB5, CAPS, MYO16, RNF133, C21orf140, RPEL1, ITIH2, RTP1, HIC1, PRDM1, OXT, TBATA, TMEM121, PNISR, ASB17, SH3BGRL3, ASPG, NUGGC, GCKR, RAPSN, TNS4, CRIP1, ADAT3,
GPAT2, LOC390937, SAXO5, MT3, AANAT, CAPN9, SPATA31C2, C9orf43, PDF, C20orf202, IFIT1B, SRPK3, SPATA22, HAO2, ERVW-1, GNGT2, SPATA31H1, CIMAP1B, H4C14, TMEM238L, DNAAF6, ERFE, WDR97, AJM1, HTD2,
FYB1, SYT15, CCDC42, HNF1A, CKM, FCGR2A, SCN10A, HPR, THPO, IRF5, CLDN9, CCDC14, TUBA3D, ARL5C, UROC1, CYP3A4, GGACT, DLK1, ABCB11, ASIC4, TACR2, TMEM179, RASAL3, C1QL2, COG6,
GDF10, S1PR1, PCDHA3, TMEM132C, ANKRD62, AQP7, FAM163A, HAVCR1, F2RL2, CLEC4D, HSD17B1, PRMT2, TBXA2R, ENTPD3, CCDC185, S100A14, KLHL4, CERKL, SCGB1A1, MAGEB17, NPIPB15, A3GALT2, ALPK1, MRGPRE, CNTF,
RAB40A, RGS11, DNAH12, VWA3A, GNG2, CRTAP, ADAP1, TSPAN19, NAT2, SERPINB5, SERPINB3, HPGDS, LMX1B, C22orf31, TEX29, ALDH3A1, CFAP126, PSG3, FBXO40, PROK1, UTS2R, PTPN22, OCM, ZGLP1, EPHA3,
PRTN3, DND1, SLC38A8, ADRA2A, HIGD1C, PTGDR, MC5R, LEP, ABCA13, NUTM2A, CD80, SLCO1C1, LST1, CD226, LAMP5, POTEF, TSSK1B, CD8B, TMIGD2, GGN, SLC10A6, ACSM5, TEX36, CLCF1, ALLC,
SLC34A1, AMDHD1, KCNK15, FGF8, SHISA3, TMIGD3, THOC5, MINAR2, DCXR, KIF6, EXOC7, C19orf84, CHKA, TEF, NRN1L, IPO9, GUSB, ACTB, FAABTP, SRSF6, TOR2A, SMPDL3B, EXT1, ACSM6, DAP,
RORB, XAB2, SETBP1, DDHD1, FRG1, TMED10, IL17RC, GALNT17, MARK3, RGS7, UGT3A2, JAZF1, POLR2M, SLC25A17, KIAA1586, ATF6, SLC1A1, SLC30A6, KLF7, SPDYE21, ABCA2, MYCL, RTF1, ZNF32, MAPK15,
PHOSPHO2, ARHGEF10L, CACNB2, TCP10L, IFIT5, HIPK3, H4C8, NAGLU, AKR1C3, ERC2, ZNF589

Decreased expression (135):
GPER1, CDC25B, ASB18, B3GALT4, SUMO2, GLG1, C5orf58, DHX36, ATP6AP2, TCP11L2, GSTM3, REV1, DDX39B, BTN3A2, MCM2, RSAD1, LRRC49, RAB19, SLC45A1, ANXA3, ENTREP3, UNC5A, MAP3K8, TBC1D22B, UTP18,
SVOPL, CYP4X1, AGAP5, BCKDHB, LIPT2-AS1, RPL7, LSS, CYP4V2, CYB5R1, CD300A, SGPP2, ZNF804B, CRIP2, UPP2, FKBP6, MRPL53, KLLN, RGPD6, THAP5, RGS22, LOC124906010, PLB1, PRDM7, STX11, RAG1,
CCDC9B, H4C1, CCR9, PIWIL3, HCRTR1, MYT1L, NTRK2, TAS2R4, ACTL10, PCDHB15, KCNAB3, MYOT, RAMACL, ACRBP, FGF16, SLITRK3, PLAC8, NOTCH4, CRYBA4, KISS1, TMEM132D, F10, CDK20, MROH7, NPFFR1,
CYP2C18, ABTB1, CXCR5, TRPM2, PFN4, TMEM215, TDRD10, SMPD3, LY6G5C, TTC24, FAM151A, EXD1, KLHL2, WNT5B, LETM1, CMC2, KIRREL1, PARD6B, FAF2, TMEM222, EIF5, USP45, AP3M2, ZNF254, FASTKD1,
TCTN1, PHLDA3, CAPZA2, MARCHF7, MAPKAPK2, TMEM229B, PLP2, SLC5A12, LENG9, CTHRC1, LRRC8E, JMJD4, ZNF511, SRI, NPIPB4, CDK5RAP3, DUSP5, SLC7A8, NTN1, LRIF1, MISO1, ZBED1, RGS9, BEND3, NPIPA1,
CHRNA3, SLC66A1, HSBP1L1, ELMO3, PTBP1, HMGN1, DIS3, NT5DC3, VMA21, SAMD13
